Gene list: Transciptome 18 Breast Llines GSE152102 8
Species: Homo sapiens
Database: Enrichr library RNAseq Automatic GEO Signatures Human
Study: GSE152102
Set type: genes differentially expressed between conditions of a GEO RNA-seq study

Up-regulated or higher (250):
ABCE1, ABCF2, AC097374.2, ACAD9, ACTB, AMFR, AMMECR1, ANAPC13, ANLN, AP2M1, AP2S1, ARL8B, ARMCX2, ARMCX6, ARPC1A, ASAP1, B3GLCT, BAMBI, BCL2L13, BCL6, BIVM-ERCC5, BMI1, BOD1, BRD3OS, BTF3,
BZW2, C6orf120, CALM3, CAPN2, CAPNS1, CAVIN1, CBR1, CBR3, CBX6, CCNE2, CCT3, CD164, CEP57L1, CLIC5, CLPTM1L, CNTNAP3, COMMD8, COPG1, COXFA4, CPA4, CTNNA1, CTNNAL1, DCAF11, DDAH1, DDX56,
DENND5A, DIP2C, DMRTA1, DYNLL1, EID1, EIF4EBP2, EIF5A, EIF6, ENSA, ENTR1, EPAS1, ERCC5, ETNK2, ETV5, EVC, EZR, FAM220A, FBL, FIG4, FKBP1A, FOXN3, FOXRED2, FRYL, FTL, GFM2,
GLYR1, GNG10, GNG12, GOLPH3, GSTK1, H1-2, H2AZ2, HBS1L, HIPK2, HNRNPF, HOXA7, HOXB7, HSPH1, HTATSF1, ICMT, IGF2BP3, ILK, IPO4, ITGA6, JADE1, JAK1, KIAA0513, KIAA1217, KIAA1671, KLHDC3,
KPNA3, L3MBTL2, LAMP2, LIPA, LNPEP, LPCAT1, LRP11, LRRC75A, LTBP1, LYPLA1, MAGED1, MAGI3, MALL, MAP10, MAP7D3, MCTS1, MEA1, MID1, MIPEP, MMGT1, MOCS1, MRPL37, MSRB3, MTAP, MTCH1,
MTHFD1, MTIF3, MTMR14, MTMR8, MYADM, MYH10, NCS1, NDUFA1, NEK7, NETO2, NF2, NR2F1, NRP1, NUDCD3, NUDT3, NUP188, NUP93, OCIAD1, OGFOD1, OVCA2, OXCT1, OXTR, P3H2, PADI2, PAICS,
PALS2, PARP12, PDGFC, PEBP1, PHC1P1, PHF6, PIK3R1, PIMREG, PIP4K2A, PLBD1, POFUT1, POFUT2, PPARG, PPIA, PPM1H, PRAME, PREPL, PRMT5, PRSS23, PSAP, PSMD10, PSPH, PTEN, QPRT, RAB7A,
RABEP1, RACK1, RAI14, RAP2C, RASAL2, RBMX2, REST, RNF11, RPA1, RPL32, RPL39, RRAS2, SAE1, SAP18, SELENBP1, SERTAD3, SH3RF2, SHCBP1, SHISAL1, SHQ1, SLC25A5, SLFN11, SMPD1, SNN, SNRPD2,
SNX18, SNX3, SPECC1, SPOCK1, SRP72, SRPRB, ST8SIA6, STAC, STAG2, STARD13, STAT1, STEEP1, STON2, SUB1, TCEA1, TFDP1, THSD4, TMEM147, TNPO1, TNS3, TOR1A, TPM1, TXNRD1, UBE2A, UBR7,
UCP2, UMAD1, USP12, USP22, VLDLR, WDR1, WIPI2, WSB2, XPO6, YAP1, YME1L1, ZBTB33, ZDHHC4, ZDHHC9, ZFP28, ZFP36L1, ZFR, ZFYVE16, ZIK1, ZNF229, ZNF415, ZNF625, ZNF730, ZNF849P, ZNF883

Down-regulated or lower (250):
PCLO C3 SPRR2E SNRPN IL36G RP11-23J18.1 RHCG SERPINB2 SAV1 PI3 RP1-179P9.3 RP11-520B13.8 ATP8A2 IL1A DSG2 PPBP MGAM2 CTTNBP2 RP1-154J13.3 HTRA1 SORD2P ARHGEF37 SERPINB3 FLRT3 LHCGR
RP11-460N11.2 CD69 MCOLN2 CLIP4 DCN GPM6B CCL4 ZNF215 PRSS12 DSE TPST1 SERPINB9 SLC12A1 AP005901.1 LRP2BP DSG3 ALDH1A1 COL7A1 S100A7A SLC26A9 AFAP1L1 NLRP7 BNC1 MRPL42P4 ZNF680P1
GSAP HAND1 CNTN1 DZIP1L CTSS COL27A1 SNURF CELF2 RAP1BP3 PXYLP1 EPDR1 ERAP2 OVOS2P NMNAT3 SLC16A7 TNF SAMSN1 MMP7 IL37 RP11-424M22.1 KCND2 HOXD1 SAT1 IL20 NPIPB5
VANGL2 GPR63 EDN1 ELOVL3 AADACL3 SERPINB7 COL5A3 PGLYRP4 MAGEC2 AADAT BNIP3P4 CTC-295J13.3 IKZF1 HEPHL1 BCL2A1 CXCL11 FOXQ1 SPATA8 RASSF6 RP11-354B3.1 KRT81 IL33 CSTA ATP5MC1P6 CCNL1
ACOXL SHC4 P2RY1 RP11-540B6.2 CDX2 MYO3A GREM1 TMOD2 DNAJA4 PALLD KCNJ15 DNAH2 PARP15 ZP4 SERPINB4 GRK3 LRRC37A4P SESTD1 CLEC7A CDKL5 MCOLN3 DEFA9P FPR2 IL12RB1 TLR1
RP11-339B21.8 RP11-540B6.3 CCL20 SPRR2A AC004231.7 SOCS2 L3MBTL4 CACNA1S ARHGEF38 TMEM200C CDA SAA1 GDA ADAM23 ABLIM2 POLR2J3 RIMKLB SMOC1 CCNJL IL20RB RP1-142F18.2 P2RX7 ROR2 GABRA2 RBM11
NLRP2 TNC TRHDE RP11-701H24.9 SPDYE2 CNTNAP2 DUSP10 AC098826.5 ADAM32 FUT2 PGBD5 ONECUT2 TDRD6 LA16C-13E4.3 MTRNR2L1 AVPI1 ARHGAP11B CCL4L2 RP11-93I21.2 ANO5 C3AR1 MPV17L WASH5P ROS1 PDZD2
NKX1-2 DEFA3 VNN1 DEFA1 MTCO1P12 PILRB KCNN3 CYP24A1 CPS1 RP3-406C18.2 BCL11A MCTP2 GOLGA8A RP11-95M15.2 HNMT FDCSP MYOCD NEFL IL24 SERPINB5 WFDC2 TMEM92 CCL3 PIEZO2 SGPP2
SRPX TMEM71 HSH2D SAA2 DUOXA1 FAM149B1P1 STEAP2 ARL17A KMO ODAM ETV6 SPTLC3 UBD MTCO1P40 RP11-726G1.1 ARL14 FLT1 HERC2P10 ADGRV1 IL32 KCNJ6 CDH13 UNC5B SCG5 SLC28A3
PDE10A CRTAC1 ARB2BP ATP6V0D2 PLEKHA5 LAMA3 DRC9 WT1 NDUFAF5 RPS18P13 JAG1 TMEM45A UGT8 PLAT LRRC55 RLN2 SPRR2D MTARC2 NPNT HLA-DQA1 MUC4 COL25A1 LRRK2 OR13H1 SLC6A14
